Organism: Homo sapiens
Source: Enrichr library LINCS L1000 Chem Pert
Set type: genes differentially expressed after treatment with a drug or compound
Resource: https://clue.io/

Up-regulated or higher (37):
- AKR1C2 (aldo-keto reductase family 1 member C2)
- AMDHD2 (amidohydrolase domain containing 2)
- CDH1 (cadherin 1)
- CFD (complement factor D)
- COCH (cochlin)
- EPCAM (epithelial cell adhesion molecule)
- FOLR1 (folate receptor alpha)
- GPER1 (G protein-coupled estrogen receptor 1)
- GPM6B (glycoprotein M6B)
- HES1 (hes family bHLH transcription factor 1)
- HMOX1 (heme oxygenase 1)
- HOXA5 (homeobox A5)
- ID1 (inhibitor of DNA binding 1)
- LAPTM4B (lysosomal protein transmembrane 4 beta)
- MAFB (MAF bZIP transcription factor B)
- MMP7 (matrix metallopeptidase 7)
- MVP (major vault protein)
- MYH10 (myosin heavy chain 10)
- MYLIP (myosin regulatory light chain interacting protein)
- NEAT1 (nuclear paraspeckle assembly transcript 1)
- OBSL1 (obscurin like cytoskeletal adaptor 1)
- PECR (peroxisomal trans-2-enoyl-CoA reductase)
- PRSS8 (serine protease 8)
- RNASET2 (ribonuclease T2)
- SAT1 (spermidine/spermine N1-acetyltransferase 1)
- SCNN1A (sodium channel epithelial 1 subunit alpha)
- SEPHS2 (selenophosphate synthetase 2)
- SIRT3 (sirtuin 3)
- SLPI (secretory leukocyte peptidase inhibitor)
- SOCS2 (suppressor of cytokine signaling 2)
- SULT1A1 (sulfotransferase family 1A member 1)
- SULT1A2 (sulfotransferase family 1A member 2)
- TACSTD2 (tumor associated calcium signal transducer 2)
- TM4SF1 (transmembrane 4 L six family member 1)
- TRAK2 (trafficking kinesin protein 2)
- UCP2 (uncoupling protein 2)
- VPS28 (VPS28 subunit of ESCRT-I)

Down-regulated or lower (29):
ADORA2B, ANXA1, CCND2, CD38, CELF2, CNN3, CTNNAL1, FZD7, GALC, GATA6, GEM, GLIPR1, INPP4B, ITGB5, LOXL1, ME2, NFE2L3, NIBAN1, PLAU, PLEK2, PPARG, PRSS23, PTGER4, PYGL, SERPINB2,
SERPINE2, SPOCK1, TIAM1, XIST

Gene set: LJP005 MCF7 24H-PD-184352-10
